Gene list: GSTA1
Species: Homo sapiens
Database: Harmonizome dataset LINCS L1000 CMAP CRISPR Knockout Consensus Signatures
Description: glutathione S-transferase alpha 1. Cytosolic and membrane-bound forms of glutathione S-transferase are encoded by two distinct supergene families. These enzymes function in the detoxification of electrophilic compounds, including carcinogens, therapeutic drugs, environmental toxins and products of oxidative stress, by conjugation with glutathione. The genes encoding these enzymes are known to be highly polymorphic. These genetic variations can change an individual's susceptibility to carcinogens and toxins as well as affect the toxicity and efficacy of some drugs. At present, eight distinct classes of the soluble cytoplasmic mammalian glutathione S-transferases have been identified: alpha, kappa, mu, omega, pi, sigma, theta and zeta. This gene encodes a glutathione S-tranferase belonging to the alpha class. The alpha class genes, located in a cluster mapped to chromosome 6, are the most abundantly expressed glutathione S-transferases in liver. In addition to metabolizing bilirubin and certain anti-cancer drugs in the liver, the alpha class of these enzymes exhibit glutathione peroxidase activity thereby protecting the cells from reactive oxygen species and the products of peroxidation. [provided by RefSeq, Jul 2008] (NCBI Entrez Gene Database, 2938)
Link: https://ncbi.nlm.nih.gov/gene/2938
Set type: gene perturbation
Association: gene-gene associations by differential expression of gene A following perturbation of gene B
Measurement: gene expression by L1000 assay

Increased expression (250):
CASP10, SYNGR3, ATF3, LGALS13, DHRS2, MT1E, MT1HL1, FEZ1, MT1X, PTGER4, MT1H, CTNND1, MT1F, ISG15, IFI27, JPT1, MT1G, S100A10, ICAM2, AKAP12, GPRC5A, ANXA1, SRPX, CXCL8, MT1M,
DNAJC12, GSTM3, KCNJ16, MT2A, DNAJC6, EFNA1, MDK, ALDH1A3, CYP1A1, FCGBP, FN1, DKK1, MSLN, ZBTB10, ITM2C, NEFH, HERC5, IFIT1, TM4SF1, CD55, F2RL1, ASS1, ARID4A, KCTD12, CCN2,
UCHL1, GLOD4, KRT19, SELPLG, RPS4Y1, TGFBR3, IL13RA2, NRIP3, RBMS1, CTH, HSPA6, DEFB1, MAGED2, LYPD1, FXYD5, SERPINA5, MRPS16, SOAT1, QPRT, NEDD9, APOD, ZFP36L2, RHOF, RAB11FIP1, CCNA2,
OPTN, LGALS1, ARHGDIB, HCLS1, ARG2, RNASET2, CX3CR1, CSRP1, MAP1LC3B, AREG, GOLT1B, MGLL, TMEM255A, CRYBG1, TFPI, GAPDH, TCIM, FAR2, VNN1, STAT4, ITCH, DLK1, ELL2, TNFSF4, DNAJB1,
PEG3, ABCA8, MX1, AOC1, PLLP, IFI44, LY75, PLEKHB2, ABCG2, ADGRG6, KLF10, GPR65, DHRS9, GAP43, VAMP8, RELB, PTHLH, MX2, LGALS3BP, ACAT2, TNFAIP3, GATA6, ETNK1, B3GNT2, RAP1B,
ZMAT3, TKTL1, DUSP5, MAL, NPTX2, PDGFC, PHLDA1, ABAT, TMEM100, IL33R, GABARAPL1, A2M, CTSS, MAGEA1, TMBIM1, SERPINB1, CPT1A, CMAHP, PNMA8A, UBE2B, IFIT2, OLFML3, TUBB2B, MICB, NLRP2,
BIRC3, CARMIL1, PITX3, NLGN4X, CD93, DUOX2, ADI1, ARHGAP12, PRR5L, CLIC5, NID1, S1PR1, TSPAN8, ARMCX2, PLBD1, TNFSF10, ISG20, COLGALT2, PROM1, PELI1, ACSF2, DIRAS3, IFI44L, TFPI2, SRPX2,
MAGEA12, SAMD9, ANXA3, GPX7, HSPA8, TM9SF3, CREM, SAT1, CLDN5, CFI, GNAQ, MCL1, IFIT3, SLC18A1, ATP10B, SULT1A1, PMP2, CIB1, OASL, GLS, SLC35F2, PTPRN2, CDC14B, VCL, NOTCH2NLA,
CCR7, CCDC6, TM4SF4, F2R, ADPRM, RTCA, ALDH3B1, CASP8, OSGIN2, PNMA1, GALC, KLF6, CCL5, AQP1, SLC29A3, S100A11, C1orf54, ARL14, MAFF, DDIT3, ZDHHC7, RAB8B, NPIPB3, LAMC2, NXPE3,
ASXL2, COG2, HBEGF, LCP1, PPIG, YTHDF1, CTBS, NOLC1, EIF1AY, DENND1B, NUDT4, ELF3, EGR2, NDFIP1, TMOD3, BHLHE41, PTBP3, RASSF2, PMAIP1, PPARG, ADCY7, SNX10, IFIH1, DOCK10, GSPT2

Decreased expression (248):
ZDHHC6, MMP9, GRIA2, TATDN2, LTF, TNC, MAP7, TGFBI, LUM, CXCL9, PTK2, TMEM158, PDZRN3, CASP2, CPA3, PAX5, SRD5A1, ANO10, HP, FASN, SERPINA1, IDO1, S100A2, TCF4, GPI,
PLOD2, GPNMB, CCNB1, ARG1, NUSAP1, COXFA4L2, LOX, PLPP3, MAF, USP7, EIF2S3, PGAM1, CCL19, NNMT, NFKBIE, SCGB1D2, IMPA2, CELSR1, PCLAF, LGR5, HDHD5, HNRNPL, EPHX1, CBX6, KIF20A,
CST6, AUTS2, BTBD3, DACH1, ENPP2, CHN1, SLC7A5, TPSAB1, ZBTB18, DNAJA3, PTMS, PKM, SOX9, PRODH, GREM1, SH3BGRL, DNMT3A, KRT6A, PNN, ALDH3A2, TCL1A, RAPSN, DHFR, LRIG1, TBL1X,
SERPINB5, CDHR1, OSBPL10, GJA1, PDE4DIP, TMEM47, AP2M1, CENPB, MAPK6, CRLF1, SUN2, CAMP, SH3BP4, GGCT, PLCB4, STK26, WNT5A, SNRNP70, CCNB2, ACSL5, DNPH1, EREG, TNS3, CEACAM6, SLC29A1,
RPL10, ROGDI, PLEK, ANP32E, DSC1, FGF13, COL7A1, MPO, TPI1, CRYM, CRISP3, CENPM, CD40, CD200, H1-0, SDC2, KLHDC3, PRC1, CP, PCP4, CALR, EHMT2, CHST2, LUC7L3, DSP,
MIOS, ZNF692, PPL, CLIC4, TNNI2, PLPP2, COL4A5, ZWINT, ASPH, NEBL, LOXL2, SEMA3C, LRP3, P3H2, PLEC, TMEM259, ABHD17A, CALML5, PLN, TOX3, P4HB, SAP30, CEACAM8, EMX2, HMGB2,
PPFIA4, TIA1, ATP10D, BCL11A, ALPL, RAP2A, PERP, ACSL1, NEO1, CALD1, P2RY14, DLG1, CHI3L1, SLC47A1, HMGB3, MAP3K5, MAN1A2, RTL8C, PITX1, PLXNB1, AQP5, KRT16, BPI, COL1A2, SETBP1,
TRAF5, ETS2, PRR16, PMP22, CKAP4, SLCO4A1, ABCC4, BASP1, GPSM2, CNN3, TPM2, METTL3, SMARCB1, DST, ALDH1B1, PLA2G7, PCLO, CD36, ARPC4, TMEM45A, LRP2, GNB2, SETMAR, RETN, CD81,
PPP5C, ADISSP, WDFY3, HPN, DHRS1, RGS13, FARSA, LIMCH1, SPOCK1, AKR1B1, IFRD2, GOLIM4, ADAMDEC1, TRMT5, NOTCH3, EXPH5, MSRB2, TSPAN9, CCNL2, PIK3R1, DEFA4, PRDX2, S100A9, RRM1, GOLGA8A,
SLC25A1, RIN2, KIAA0930, LDOC1, NUAK1, CALML3, EML3, NR2F1, MYBPC2, SCGB2A1, NUPR1, LTBP1, ABCA1, CST7, FCN1, ECT2, GGA1, HCRT, CD79A, PPP1R1A, CXCL14, ARHGEF4, TUBB4B
